diethylcarbamazine-5485
Homo sapiens, Harmonizome dataset CMAP Signatures of Differentially Expressed Genes for Small Molecules

Set type: small molecule perturbation
Association: gene-small molecule associations by differential expression of gene following small molecule perturbation
Measurement: gene expression by microarray

Increased expression (99):
- TGFB2 (transforming growth factor beta 2)
- MAGEA1 (MAGE family member A1)
- TCP10L (t-complex 10 like)
- L3MBTL1 (L3MBTL histone methyl-lysine binding protein 1)
- KLHL25 (kelch like family member 25)
- FUT6 (fucosyltransferase 6)
- DIO2 (iodothyronine deiodinase 2)
- ZNF155 (zinc finger protein 155)
- NFKB2 (nuclear factor kappa B subunit 2)
- RIPOR1 (RHO family interacting cell polarization regulator 1)
- ADGRL1 (adhesion G protein-coupled receptor L1)
- TRMT44 (tRNA methyltransferase 44 homolog)
- PCSK6 (proprotein convertase subtilisin/kexin type 6)
- TSHR (thyroid stimulating hormone receptor)
- RFXAP (regulatory factor X associated protein)
- APBB1IP (amyloid beta precursor protein binding family B member 1 interacting protein)
- SLC23A2 (solute carrier family 23 member 2)
- ARL4D (ARF like GTPase 4D)
- PI4K2A (phosphatidylinositol 4-kinase type 2 alpha)
- FSCN3 (fascin actin-bundling protein 3)
- MOXD1 (monooxygenase DBH like 1)
- SLC34A2 (solute carrier family 34 member 2)
- DOK3 (docking protein 3)
- LIMK2 (LIM domain kinase 2)
- PHF7 (PHD finger protein 7)
- ZNF175 (zinc finger protein 175)
- SMAD1 (SMAD family member 1)
- SLC12A8 (solute carrier family 12 member 8)
- PTPRR (protein tyrosine phosphatase receptor type R)
- SH3BP2 (SH3 domain binding protein 2)
- GRIP2 (glutamate receptor interacting protein 2)
- ADGRA2 (adhesion G protein-coupled receptor A2)
- INVS (inversin)
- BMP1 (bone morphogenetic protein 1)
- ANGEL2 (angel homolog 2)
- KLHL20 (kelch like family member 20)
- REEP2 (receptor accessory protein 2)
- EHD1 (EH domain containing 1)
- CD300C (CD300c molecule)
- OSMR (oncostatin M receptor)
- CAMK2B (calcium/calmodulin dependent protein kinase II beta)
- CHRNA3 (cholinergic receptor nicotinic alpha 3 subunit)
- PRDM9 (PR/SET domain 9)
- AFG2B (AAA ATPase AFG2B)
- SEMA4A (semaphorin 4A)
- RGL1 (ral guanine nucleotide dissociation stimulator like 1)
- TAS2R9 (taste 2 receptor member 9)
- RARG (retinoic acid receptor gamma)
- FLOT2 (flotillin 2)
- GPR157 (G protein-coupled receptor 157)
- EXOC6B (exocyst complex component 6B)
- CYP4F12 (cytochrome P450 family 4 subfamily F member 12)
- PRPF31 (pre-mRNA processing factor 31)
- CFTR (CF transmembrane conductance regulator)
- FLOT1 (flotillin 1)
- PKNOX2 (PBX/knotted 1 homeobox 2)
- GNAO1 (G protein subunit alpha o1)
- GNS (glucosamine (N-acetyl)-6-sulfatase)
- NUCB1 (nucleobindin 1)
- UBA7 (ubiquitin like modifier activating enzyme 7)
- ENPP2 (ectonucleotide pyrophosphatase/phosphodiesterase 2)
- GPR21 (G protein-coupled receptor 21)
- MED20 (mediator complex subunit 20)
- UBOX5 (U-box domain containing 5)
- IGFBP5 (insulin like growth factor binding protein 5)
- NRGN (neurogranin)
- MEGF6 (multiple EGF like domains 6)
- OVOL1 (ovo like transcriptional repressor 1)
- MZF1 (myeloid zinc finger 1)
- STAG3 (STAG3 cohesin complex component)
- PMEL (premelanosome protein)
- MYF5 (myogenic factor 5)
- STEAP4 (STEAP4 metalloreductase)
- PEX11A (peroxisomal biogenesis factor 11 alpha)
- NR6A1 (nuclear receptor subfamily 6 group A member 1)
- AGMAT (agmatinase (putative))
- TAP2 (transporter 2, ATP binding cassette subfamily B member)
- ALPG (alkaline phosphatase, germ cell)
- FTSJ1 (FtsJ RNA 2'-O-methyltransferase 1)
- FRMD4A (FERM domain containing 4A)
- ELMO2 (engulfment and cell motility 2)
- ATP2B2 (ATPase plasma membrane Ca2+ transporting 2)
- KDM6B (lysine demethylase 6B)
- ATP6V1G2 (ATPase H+ transporting V1 subunit G2)
- HOXB9 (homeobox B9)
- TTC38 (tetratricopeptide repeat domain 38)
- ASIC1 (acid sensing ion channel subunit 1)
- MYOF (myoferlin)
- TMPRSS3 (transmembrane serine protease 3)
- CST4 (cystatin S)
- KERA (keratocan)
- CCP110 (centriolar coiled-coil protein 110)
- LUZP4 (leucine zipper protein 4)
- ARHGAP44 (Rho GTPase activating protein 44)
- MBTPS2 (membrane bound transcription factor peptidase, site 2)
- PKD1L1-AS1 (PKD1L1 antisense RNA 1)
- LIMS2 (LIM zinc finger domain containing 2)
- IFI35 (interferon induced protein 35)
- CDC42 (cell division cycle 42)

Decreased expression (98):
MAPKBP1, UBXN8, SLC25A40, SH2B3, KIAA0753, SLC25A21, SLC25A23, KIF16B, CENPQ, MICU2, CAPN5, FYCO1, MRM1, DSCAM, DGCR11, CWC25, ABHD18, MAP9, LCP1, SERPINA3, RP2, SPHK1, IDI2-AS1, SNORA21, SNAI2,
CENPO, SREK1IP1, TAP1, EEF2KMT, INO80D, RPL23AP32, LMNB1, RNF19A, LZTS3, TCTN1, TRIM5, HMOX1, EPB41L5, LIN7B, ZNF654, GTF2I, KIFAP3, CCDC85C, C1QTNF3, XAB2, FCHSD2, VPS35L, HPS6, LGR4, HYAL2,
IL17RA, OSGEPL1, MAP3K6, DHX57, DFFB, SMUG1, ST3GAL5, STAG3L4, FZD3, RIN2, GPR19, CRBN, TRIM36, KYAT1, YIPF5, MNX1, MRNIP, TRABD, IL15RA, DHRS3, SCN1B, WLS, MED15, PRPH, UBQLN4,
MYL5, PLEKHO2, SNHG3, ZC3H3, AGO3, SLC4A2, RAI14, LINS1, TMUB2, CTNNBIP1, SPIDR, SMPDL3B, P2RX4, OGDH, CTDSP1, EXOC5, ANKRD13C-DT, SKI, BAGE, HMGCL, DCAF17, DENND4A, RAPGEFL1
